Set: ramipril-6792
Species: Homo sapiens
Database: Harmonizome dataset CMAP Signatures of Differentially Expressed Genes for Small Molecules
Set type: small molecule perturbation
Association: gene-small molecule associations by differential expression of gene following small molecule perturbation
Measurement: gene expression by microarray

Increased expression (99):
- CR1 (complement C3b/C4b receptor 1 (Knops blood group))
- KRT83 (keratin 83)
- DCTN1 (dynactin subunit 1)
- NPTXR (neuronal pentraxin receptor)
- H3C11 (H3 clustered histone 11)
- AK1 (adenylate kinase 1)
- NXPH4 (neurexophilin 4)
- FHL1 (four and a half LIM domains 1)
- ARID5A (AT-rich interaction domain 5A)
- TNFAIP2 (TNF alpha induced protein 2)
- BTF3P11 (basic transcription factor 3 pseudogene 11)
- IGHMBP2 (immunoglobulin mu DNA binding protein 2)
- SLC35E2A (solute carrier family 35 member E2A (pseudogene))
- PDLIM3 (PDZ and LIM domain 3)
- KRT85 (keratin 85)
- MYCL (MYCL proto-oncogene, bHLH transcription factor)
- TBL1Y (transducin beta like 1 Y-linked)
- CCDC88A (coiled-coil and HOOK domain protein 88A)
- CACNB2 (calcium voltage-gated channel auxiliary subunit beta 2)
- CD48 (CD48 molecule)
- ST7L (suppression of tumorigenicity 7 like)
- DAPK2 (death associated protein kinase 2)
- CHKB (choline kinase beta)
- FGB (fibrinogen beta chain)
- ZNF37BP (zinc finger protein 37B, pseudogene)
- TOP3B (DNA topoisomerase III beta)
- KRT16 (keratin 16)
- ELSPBP1 (epididymal sperm binding protein 1)
- PLA2G6 (phospholipase A2 group VI)
- STRA6 (signaling receptor and transporter of retinol STRA6)
- TRIM29 (tripartite motif containing 29)
- HPCAL4 (hippocalcin like 4)
- HAAO (3-hydroxyanthranilate 3,4-dioxygenase)
- KIT (KIT proto-oncogene, receptor tyrosine kinase)
- FOXN2 (forkhead box N2)
- SCN1B (sodium voltage-gated channel beta subunit 1)
- DCSTAMP (dendrocyte expressed seven transmembrane protein)
- MOBP (myelin associated oligodendrocyte basic protein)
- PDE1C (phosphodiesterase 1C)
- SRRT (serrate, RNA effector molecule)
- EPM2A (EPM2A glucan phosphatase, laforin)
- BAIAP3 (BAI1 associated protein 3)
- DYSF (dysferlin)
- CLCN7 (Cl-/H+ antiporter 7)
- CYP2A6 (cytochrome P450 family 2 subfamily A member 6)
- SFRP4 (secreted frizzled related protein 4)
- CRYBG2 (crystallin beta-gamma domain containing 2)
- HOXA4 (homeobox A4)
- IGL (immunoglobulin lambda locus)
- GLYR1 (glyoxylate reductase 1 homolog)
- WSCD1 (WSC domain sialate O sulfotransferase 1)
- RGS11 (regulator of G protein signaling 11)
- PDE4DIP (phosphodiesterase 4D interacting protein)
- CDC14B (cell division cycle 14B)
- CCDC71 (coiled-coil domain containing 71)
- CEND1 (cell cycle exit and neuronal differentiation 1)
- MTMR7 (myotubularin related protein 7)
- DOK1 (docking protein 1)
- CST4 (cystatin S)
- IGHG1 (immunoglobulin heavy constant gamma 1 (G1m marker))
- AGRP (agouti related neuropeptide)
- GADD45G (growth arrest and DNA damage inducible gamma)
- SLC7A8 (solute carrier family 7 member 8)
- PCDHB13 (protocadherin beta 13)
- ZNF528 (zinc finger protein 528)
- FAM76A (family with sequence similarity 76 member A)
- NUDT18 (nudix hydrolase 18)
- BLZF1 (basic leucine zipper nuclear factor 1)
- TLX2 (T cell leukemia homeobox 2)
- OR7C1 (olfactory receptor family 7 subfamily C member 1)
- ATF6B (activating transcription factor 6 beta)
- MYL10 (myosin light chain 10)
- HIPK2 (homeodomain interacting protein kinase 2)
- PKP2 (plakophilin 2)
- CFAP45 (cilia and flagella associated protein 45)
- CLIP2 (CAP-Gly domain containing linker protein 2)
- OXCT2 (3-oxoacid CoA-transferase 2)
- MED16 (mediator complex subunit 16)
- KCNAB2 (potassium voltage-gated channel subfamily A regulatory beta subunit 2)
- STAT2 (signal transducer and activator of transcription 2)
- CD1A (CD1a molecule)
- ATOSB (atos homolog B)
- GP2 (glycoprotein 2)
- IGF2-AS (IGF2 antisense RNA)
- CYP1B1 (cytochrome P450 family 1 subfamily B member 1)
- EDNRB (endothelin receptor type B)
- CYP2E1 (cytochrome P450 family 2 subfamily E member 1)
- UPK3B (uroplakin 3B)
- ICA1 (islet cell autoantigen 1)
- IL1R1 (interleukin 1 receptor type 1)
- ZNF639 (zinc finger protein 639)
- TMCC2 (transmembrane and coiled-coil domain family 2)
- BTN2A2 (butyrophilin subfamily 2 member A2)
- SLC9A8 (solute carrier family 9 member A8)
- CD4 (CD4 molecule)
- VAMP2 (vesicle associated membrane protein 2)
- SLC27A6 (solute carrier family 27 member 6)
- CD52 (CD52 molecule)
- COL6A1 (collagen type VI alpha 1 chain)

Decreased expression (98):
ABHD18, ADPRM, AHDC1, ALPK1, AMPD2, ANKFY1, ANKRD40, ARID3B, ATF3, ATP8B1, BAHD1, BBS1, BMAL2, CAPG, CBR4, CDK3, CHST12, CLDN15, CTAGE9, DDIT3, DPYSL2, ECSIT, ELMO3, ERCC4, ETAA1,
EXOC2, F3, FSD1, FSTL3, GAMT, GINS4, GIT1, GIT2, GLI3, GMEB1, GTF2H3, GUSBP3, H2AC14, HOXC11, IFI35, IFT22, IMPDH1, IRAK4, JMJD4, JUNB, KAT2A, KIF16B, KLHL27, KPTN, KRABD4,
LRIG1, LYPD3, MAGEH1, MINDY3, MUL1, MXD3, NABP2, NDRG4, NUBPL, OSMR, P3H1, PADI2, PATJ, PCDHGB5, PCNX4, PDZRN3, PHACTR4, PHC1, POLR2J2, PRRG1, RABL6, ROBO1, SCAI, SCUBE2, SLIT2,
SMYD5, SNAPC4, SSR3, STEAP3, SYT17, TIMM50, TMC7, TRAPPC2, TRMT2B, TUBA3C, UGGT2, XPNPEP3, XRCC2, ZCWPW1, ZFTA, ZNF227, ZNF250, ZNF329, ZNF394, ZNF652, ZNF675, ZNF7, ZNF91
